Gene list: GPRC5C knockdown 96h A375
Species: Homo sapiens
Database: Enrichr library L1000 Kinase and GPCR Perturbations
Set type: genes differentially expressed after knockdown, knockout, mutation or overexpression of the named gene
Resource: https://clue.io/

Up-regulated or higher (300):
AANAT ADAMTSL2 ADGRV1 ADORA1 ALX3 AMELX ANKMY1 ANP32CP APOL5 ARHGEF7 ASB4 ATP1B4 ATP8B3 ATXN3L AVPR1A B3GALT2 B3GALT5 BMP8A BOK BPESC1 BRD7P3 BTG4 BTNL2 C5AR2 CACFD1
CACNA1G CASP10 CCDC121 CCDC82 CCL25 CDC14A CELA2B CFAP43 CFAP46 CFAP74 CHD4 CNGB1 CNNM2 COL11A1 COQ8B CORO7 CREBBP CROCCP3 CRYBA2 CSN2 CTAGE11P CXCR4 CYP2U1 CYSLTR1 DAPP1
DCLK2 DDR1-DT DISC1 DKFZP434C153 DLEC1 DRD3 DSTYK DUSP21 DUSP7 ECEL1 EDA ELOA2 EMX1 ESS2 ETV2 EXOC6B EXTL1 FAM110D FAM182B FAM204A FBXL8 FFAR3 FGF22 FOXN1 GARNL3
GAS8-AS1 GIGYF2 GLRA1 GNAT1 GNAT3 GNL3LP1 GNPTAB GNRHR GPC1 GPR132 GPR135 GPR143 GPR37L1 GRID2 GRIK4 GRK1 GSN-AS1 H2AC15 H2BC11 H2BC14 H3-4 H4C7 HABP4 HLA-DRB6 HRH4
HTR1A HTR4 HTR7 IFNA5 IFNA6 IFNA8 IFNW1 IFT56 IGSF9B IL17A IL18BP IL23A IL9R JAK3 KCNE1 KCNH6 KCNMB3 KIAA1661 KIF24 KLHL35 KPLCE KRT35 KRT36 KRTAP9-9 KSR1
L3MBTL1 LDLR LILRA5 LOC100287483 LOC389906 LOC729164 LRIT1 LRPAP1 LRTM1 LTN1 MAGEC3 MAGIX MAP2K7 MAPK4 MAST2 MAU2 MC2R MCF2 MEF2D MGC13053 MLLT1 MLNR MROH9 MRPL41 MSI1
MTOR MUSK MYCT1 MYEF2 MYF5 NCR3 NEU3 NEUROG3 NIN NOP14 NOS3 NOVA2 NPAT NPBWR2 NPHP1 NPVF NR2E3 NR5A1 NRDE2 OAZ3 OCM2 OPN1SW OPRL1 OPRM1 OR10H2
OR1E1 OR2B6 OR2C1 OR2F1 OR2S2 OR3A1 OR7A10 OR7A17 OR7E87P OTOF P2RX6 P2RY4 PAPOLB PAPOLG PAX4 PCDH11X PCDH11Y PCDHA6 PCDHB8 PCGF3 PDE12 PDE6H PDGFB PIK3CG PITPNM3
PIWIL1 PKD2L2 PLA2G1B PLA2R1 PLSCR2 PMCHL1 PNLIPRP2 POU3F3 POU6F1 POU6F2 PPARD PPIL6 PPY2P PRDM9 PRKCE PRKCG PRLH PRO2964 PTH PVT1 QKI RAB9BP1 RAD21L1 RALGAPA1 RAP2B
RAVER2 RBM26 RBMXL2 RBMY2FP RENBP RHBDL1 RHEB RNF40 RPGRIP1L RPL5 RPN1 RPS15 RRH RS1 SAA3P SCRT1 SGCD SH2D3A SIGLEC8 SLC22A13 SLC25A42 SLC2A4 SLC4A10 SLCO1A2 SNTB2
SNTG2 SOCS2 SOX14 SOX18 SP3P SPATA6L SPIDR SPTBN5 SSBP2 STAT5B TACR1 TAF2 TAS2R13 TBL3 TBX1 TEX12 TEX41 TFIP11 TIMP1 TMEM8B TMOD2 TNP2 TPP2 TPT1P8 TREH
TRIM17 TRIM33 TRMO TRPM1 TTC22 USP2 USP49 VENTXP1 VSX1 WNT2B WNT6 WWP2 ZBP1 ZBTB33 ZBTB7C ZNF14 ZNF154 ZNF205-AS1 ZNF257 ZNF3 ZNF440 ZNF549 ZNF613 ZNF674 ZNF81

Down-regulated or lower (300):
FGF6, TCP10L, RPS6, CDKL3, PPP1R2C, TIAM1, SMAD9, PRPF18, RPL9, MIA2, LOC100129648, SP4, WNT16, PRUNE1, OGFOD2, TM9SF3, NCKIPSD, UQCC1, PPP6R1, MBD2, VAPB, TP53TG5, TMEM151B, ARIH2, SCN8A,
RPL41, LRRC14, COMMD4, HNF1A, LOC100507164, SENP3, DOLPP1, MRPS12, AURKA, PRR34, ANGPT4, PRY, COL19A1, ZFR2, ZCCHC14, RPL19, RPS27, CREBZF, RECQL5, TNNI3K, WNT8B, NEUROD6, CHRNA6, CYP2A7P1, SLC5A7,
RPL23A, PRPF31, LIMK1, EEF1A1, TBL1Y, SYMPK, FRS3, TEX13A, FGF12, GRM2, H2AP, STUB1, ZBTB22, INKA2, DNM1, RIMS3, HGC6.3, MYCBP, MTHFR, RAB27A, ATP2B3, ACTR1B, KCNAB3, DRICH1, MYO7B,
LINC00652, OSBP2, HECW1, DDX46, PAK5, LOC100130331, MRPS22, RPS14, DRC4, TNR, BSN, USP19, PLCB2, HOXB9, ERCC8, RHO, RPS18, S100G, NRG2, KIF25, ABO, HTR5A, CEP85, CHD5, TUB,
NKX2-5, GRM1, NPY2R, NIPSNAP1, SLC39A9, UNKL, ADRA1A, NPAS3, AKAP6, IL21, ODAD2, KANSL3, SIM1, KIR2DL2, CAMKK2, PCBP3, DRAP1, ARL4D, TDRD1, LPAL2, RPS13, CRYGC, COG4, VIPR2, ADAM22,
ACKR5, NDUFB3, AAK1, LOC100131510, CHAT, NOCT, COQ3, ZNF324, UBOX5, ARHGAP26, CDK5RAP2, FOXD2, ICOSLG, HTR3B, MELK, POLD4, FBXW10B, AURKB, PRAMEF10, SLC22A14, CER1, RPL7A, IQSEC3, MIF, HDAC6,
AKAP4, CCNB1, TUBG2, OSM, TTPA, ZBTB25, DHX34, RPL23AP53, RELA, ZNF280B, FHIP2B, TIMELESS, SCNN1G, LOC100288594, DLGAP2, SBF1, PPM1G, RPL27, SH2D4A, MYBPC3, OCLM, NEU2, PIGO, ATG10, PAGR1,
NPTXR, RYR2, CFAP70, CDK3, PRPF4, CACNA1S, ADAM20, RSPH6A, RPL17, CDK2, ATF7, PPIE, TMEM115, CSF2, DPF3, NUDT18, RHBDD3, MAFK, RPSA, GPER1, PRKAA2, HUWE1, PTBP3, CIAO1, MAN1A2,
CYSLTR2, HIGD1B, ZP2, ASCC2, IRGC, ERO1A, ECH1, GEMIN7, SDHAF1, HNF4A, RUNDC3A, RDH5, GNAO1, CYP2R1, OGG1, LMTK2, ART1, OR52A1, SHMT1, FAM66D, AURKC, SEC24D, BTBD7, BIN3-IT1, FBXO41,
EFR3B, TMSB10, RECQL4, CALCR, KCNJ14, CAMK2A, CAPN10, RPS10, BUB1, GCGR, RPS4X, OTUD7B, HSD17B10, RPL30, RXRB, SLC11A2, UBE2I, CCDC177, LOC157627, UIMC1, RUNX2, FAF2, RNF126P1, RPS15A, SMG6,
GFRA2, CCDC7, MAS1, TRIM3, PIN1P1, GAPDH, SFI1, CAMK2B, NUP188, GEMIN6, TPSG1, ELP6, ABCG4, DLGAP1, C1QBP, KCNQ3, PML, TMA7, MPZL1, HTR1E, GBX2, PGP, ONECUT1, NSD1, PHF24,
KIR2DL1, SOCS3, KCNC3, FGF17, ZNF629, CCHCR1, CMKLR1, HS3ST3B1, VDAC1, DHX58, ZCWPW1, CGGBP1, CDC25C, MYL10, POLR2I, SCAND2P, RPA2, GPR45, MYH15, PPIP5K1, KLHL1, GMPPB, RPL32, ALK, PTTG3P
